CPC020 VCAP 24H-19-norethindrone-10.0
Homo sapiens, Enrichr library LINCS L1000 Chem Pert

Set type: genes differentially expressed after treatment with a drug or compound
Resource: https://clue.io/

Up-regulated or higher (58):
RBPMS, DHRS2, ME2, ERG, BAIAP2, NPRL3, CTSS, PIGB, DAG1, GRB10, ARID5B, ADH5, PROS1, LSM14A, ELAVL4, TRAPPC6A, PLS1, DNAJB4, ASGR1, CAPN6, CCL18, P2RY13, CCDC144A, EDEM3, AAGAB,
ACOT9, HPRT1, EED, HBEGF, ATF7IP, F11R, GLP1R, ADCYAP1, CD84, MARS1, CCNA2, CLEC7A, UBE2J1, DGAT1, DNMT3L, GPR161, PNMA2, ARHGAP35, TUBB6, GLRX5, CFH, SOS2, ZNF451, NIPSNAP1, CEBPD,
EZH1, DPM2, ACSBG1, BAX, IFNA2, DAP, SPP1, CALM1

Down-regulated or lower (110):
- DCAKD (dephospho-CoA kinase domain containing)
- ADGRE3 (adhesion G protein-coupled receptor E3)
- INPP5B (inositol polyphosphate-5-phosphatase B)
- WNT7A (Wnt family member 7A)
- GABRR2 (gamma-aminobutyric acid type A receptor subunit rho2)
- H2AC6 (H2A clustered histone 6)
- TGFBR2 (transforming growth factor beta receptor 2)
- HTR2C (5-hydroxytryptamine receptor 2C)
- BICD2 (BICD cargo adaptor 2)
- GABBR2 (gamma-aminobutyric acid type B receptor subunit 2)
- IL1B (interleukin 1 beta)
- BCAR3 (BCAR3 adaptor protein, NSP family member)
- GTPBP4 (GTP binding protein 4)
- ASNS (asparagine synthetase (glutamine-hydrolyzing))
- NOLC1 (nucleolar and coiled-body phosphoprotein 1)
- CDC42EP3 (CDC42 effector protein 3)
- DOCK5 (dedicator of cytokinesis 5)
- CLK4 (CDC like kinase 4)
- EID1 (EP300 interacting inhibitor of differentiation 1)
- DENR (density regulated re-initiation and release factor)
- BCAP29 (B cell receptor associated protein 29)
- ARAP3 (ArfGAP with RhoGAP domain, ankyrin repeat and PH domain 3)
- CGREF1 (cell growth regulator with EF-hand domain 1)
- IKBKE (inhibitor of nuclear factor kappa B kinase subunit epsilon)
- FOLH1 (folate hydrolase 1)
- ZC2HC1C (zinc finger C2HC-type containing 1C)
- ZNHIT2 (zinc finger HIT-type containing 2)
- KIF14 (kinesin family member 14)
- DLGAP1 (DLG associated protein 1)
- RPA1 (replication protein A1)
- AKT1 (AKT serine/threonine kinase 1)
- GK (glycerol kinase)
- AGGF1 (angiogenic factor with G-patch and FHA domains 1)
- ZNF783 (zinc finger protein 783)
- ADSS2 (adenylosuccinate synthase 2)
- GPX7 (glutathione peroxidase 7)
- ATP8B2 (ATPase phospholipid transporting 8B2)
- GABRG2 (gamma-aminobutyric acid type A receptor subunit gamma2)
- PTPRC (protein tyrosine phosphatase receptor type C)
- CACNG2 (calcium voltage-gated channel auxiliary subunit gamma 2)
- PRR5 (proline rich 5)
- ADM (adrenomedullin)
- DOCK9 (dedicator of cytokinesis 9)
- CHML (CHM like Rab escort protein)
- ANKRD34C (ankyrin repeat domain 34C)
- COCH (cochlin)
- TAF6 (TATA-box binding protein associated factor 6)
- HTR3A (5-hydroxytryptamine receptor 3A)
- NPEPL1 (aminopeptidase like 1)
- SNHG20 (small nucleolar RNA host gene 20)
- ARL1 (ARF like GTPase 1)
- ARHGAP26 (Rho GTPase activating protein 26)
- ITFG1 (integrin alpha FG-GAP repeat containing 1)
- BCL6 (BCL6 transcription repressor)
- PKLR (pyruvate kinase L/R)
- ADGRA2 (adhesion G protein-coupled receptor A2)
- ATP6V1D (ATPase H+ transporting V1 subunit D)
- CDC14A (cell division cycle 14A)
- RREB1 (ras responsive element binding protein 1)
- APRT (adenine phosphoribosyltransferase)
- DRD2 (dopamine receptor D2)
- LAGE3 (L antigen family member 3)
- CCNC (cyclin C)
- APPBP2 (amyloid beta precursor protein binding protein 2)
- ASTN1 (astrotactin 1)
- ANKRD12 (ankyrin repeat domain 12)
- COA1 (cytochrome c oxidase assembly factor 1)
- CAD (carbamoyl-phosphate synthetase 2, aspartate transcarbamylase, and dihydroorotase)
- CARD8 (caspase recruitment domain family member 8)
- ADCY1 (adenylate cyclase 1)
- HNRNPC (heterogeneous nuclear ribonucleoprotein C)
- ANKHD1 (ankyrin repeat and KH domain containing 1)
- SPTAN1 (spectrin alpha, non-erythrocytic 1)
- CPLANE1 (ciliogenesis and planar polarity effector complex subunit 1)
- TEAD3 (TEA domain transcription factor 3)
- CNOT4 (CCR4-NOT transcription complex subunit 4)
- PLEKHH3 (pleckstrin homology, MyTH4 and FERM domain containing H3)
- REEP4 (receptor accessory protein 4)
- GMIP (GEM interacting protein)
- FAXDC2 (fatty acid hydroxylase domain containing 2)
- ASS1 (argininosuccinate synthase 1)
- NUP133 (nucleoporin 133)
- ACTN4 (actinin alpha 4)
- GM2A (ganglioside GM2 activator)
- XK (X-linked Kx blood group antigen, Kell and VPS13A binding protein)
- REEP5 (receptor accessory protein 5)
- PTPRK (protein tyrosine phosphatase receptor type K)
- DCTN3 (dynactin subunit 3)
- WSB2 (WD repeat and SOCS box containing 2)
- ARMC8 (armadillo repeat containing 8)
- EED (embryonic ectoderm development)
- HGF (hepatocyte growth factor)
- MAPRE3 (microtubule associated protein RP/EB family member 3)
- GDF2 (growth differentiation factor 2)
- PIP4K2B (phosphatidylinositol-5-phosphate 4-kinase type 2 beta)
- STAT5B (signal transducer and activator of transcription 5B)
- WASF3 (WASP family member 3)
- ARIH2 (ariadne RBR E3 ubiquitin protein ligase 2)
- GUCY1A2 (guanylate cyclase 1 soluble subunit alpha 2)
- TRAPPC13 (trafficking protein particle complex subunit 13)
- PSMG1 (proteasome assembly chaperone 1)
- H2AC4 (H2A clustered histone 4)
- CDKN2D (cyclin dependent kinase inhibitor 2D)
- ANXA3 (annexin A3)
- H2BC5 (H2B clustered histone 5)
- SMNDC1 (survival motor neuron domain containing 1)
- DEGS1 (delta 4-desaturase, sphingolipid 1)
- AMH (anti-Mullerian hormone)
- PSME2 (proteasome activator subunit 2)
- ERP44 (endoplasmic reticulum protein 44)
